Organism: Homo sapiens
Source: Enrichr library RummaGEO DrugPerturbations 2025
Set type: genes differentially expressed after treatment with a drug or compound
Resource: https://rummageo.com/

Up-regulated or higher (1099):
PRKCI, P2RY13, GRIN2D, STAT6, PIEZO1, MS4A7, CPNE8, RAB15, MAP10, FAM43A, HEXA, GSAP, NSMF, RNF167, RAB32, TGIF1, H2BC12, RAB27A, CKAP4, TRIM38, DNPH1, GSE1, FERMT1, PLOD1, CD84,
GSTM2, P3H4, MMRN1, TYRO3, NDST1, MSRB1, RNF44, EIF4A2, SDHC, IDS, WDR1, FECH, CLEC12B, CORO1A, RFNG, RASGRP4, UBXN7, TARBP1, PDK3, PDE4D, GRK3, RAB4A, XPO1, NCOA4, SNX20,
MIMS2, PRKCD, TFRC, ATG16L2, MTARC1, ACADVL, DUSP16, FHIP1B, PRKCA, HOXA5, DENND11, SKIL, ANXA6, TNFSF12, GLYAT, CTDSPL, TSTD1, BIN2, FAHD1, RAB5B, PCYOX1, PLXNB2, DENND5A, RNF24, GNAQ,
TSPO, PBX2, LMAN2, TMED8, PICALM, SPOPL, SLC43A3, ARSA, ROGDI, VSIR, CRIP3, TTC17, LTA4H, PPIB, TDRD7, PPP1R18, RASSF3, SIPA1L2, PIKFYVE, STARD7, UPK3A, PHF3, PSTPIP1, ACTN1, SHFL,
PPP1R15B, EXT2, CSF2RB, DGLUCY, ATRN, NENF, WDTC1, ITPR1, SLC38A10, MARCHF9, MOGAT1, NPC2, PNKD, SRPK1, TUBA1A, HSPA4L, MRS2, DCBLD1, H1-10, PKN2, QPRT, NFE2L1, TRIM14, CSTB, CERS6,
KIF17, UNC5C, GSTZ1, HYAL3, PHF21A, SLC44A1, DENND3, SCGB3A1, ATP2A3, M6PR, CYB5R1, ARHGEF6, MYC, PCCA, FYN, KCNN4, ABCC5, BBC3, CCR2, PPM1K, CDC42EP4, SQOR, IAH1, EML3, PITPNM1,
CELSR3, COTL1, RAB9A, PCMT1, SYF2, CLCN1, UGT8, TESC, EPN2, KLHDC8B, LILRA1, BCR, MAPK14, RAB24, PECAM1, EVL, LGALS3, MSL3, DDB2, RMI2, MTA3, OGFRL1, TARS3, RASGRP2, PCDHGA5,
PLTP, CNPY3, TLR8, RASSF9, TADA3, PPM1L, CD38, DNMT3A, MID1IP1, MAP4K1, SCO2, CD99L2, SAMHD1, SIRPB2, MCEMP1, TPST2, MFSD1, TP53INP1, SELENON, MRAS, CD68, RAB31, B4GALT1, PROSER1, ASIC1,
C8orf88, IFFO1, RORA, SGTB, ATP6V1C1, HCLS1, C19orf38, HEATR6, CT45A1, KLHL23, SCARB2, METTL9, PRAM1, NHLRC3, TENT5A, ALX1, H2AC19, MPEG1, PNPLA2, ARMH1, ASAH1, LPL, PARP12, MANBA, RAB44,
TSPAN14, PM20D2, RNPEP, PCLO, HAPLN4, KIAA0930, TOR1A, SLC7A11, IKZF1, CD209, CROCC, ATP6AP1, CLTCL1, COMMD9, EVI2B, YPEL5, IFNGR2, GABARAP, TRERF1, ZNF827, SLC43A2, MRC2, RRAGD, IGF1R, CSF3R,
CST3, OTOF, CSK, ARRB1, BIN3, SERINC2, ADCY8, KHNYN, CITED4, TMED3, CYBRD1, GLUL, LRRFIP1, ARHGAP9, RAP2B, MARCKS, IGSF10, SLC12A6, JAML, VPS54, AGO1, CCND3, CMIP, NEK9, IFI44,
GSTM1, SHISAL2A, FNDC3B, MLH3, LYST, MEFV, TCTA, CHLSN, GAB3, WDR26, SYK, MAGEB2, WDFY1, RALGDS, SLC66A1, MARCHF6, KIAA1549, KLRF1, NDNF, NDUFB5, FSD1, TMEM9, USP32, SPIDR, UBE2M,
TGFBR1, UCP2, AK2, HSD11B1, VILL, B3GNT7, TNNT1, ST3GAL3, ERFE, PINK1, PNPLA7, PIK3R5, CMTM4, MMP2, NCF4, CD244, TESMIN, GGPS1, SLC16A3, RTKN, S100A4, RGS18, GLT8D1, FZD9, VPS9D1,
KLF13, COLGALT1, TCAF1, CYRIB, KCNE3, ARL2BP, COQ8A, PLD4, S100A6, UAP1L1, NCBP3, S100A11, TMC6, CBX6, PTPRC, CYFIP2, SLC20A1, CFLAR, MAP7, QSOX1, HOOK3, UBXN11, TMED10, CHSY1, SNCA,
AGXT, AK4, MARVELD1, RASSF2, FANCF, CNTNAP4, AGTRAP, MAN2A2, GABRR1, TMTC1, ORAI2, SPG21, UVRAG, UBE2Z, TNFRSF1B, ZNF284, PLEKHA2, SORL1, NBPF1, VASP, UBE2J1, PRDX2, SGCB, PXK, LRPAP1,
SEZ6L2, TNFAIP8, CT45A10, KDM2A, RTL5, HBP1, SUMF2, CD44, TNFAIP6, NDRG1, TMC8, CXCR2, PTPN7, QPCT, GLG1, KDM6B, GRK2, NAV3, CYBB, MBOAT2, NME4, BTG1, GRK6, ADGRG6, HLA-C,
RHOXF2B, ZNF462, P4HTM, STK38, ACVR2B, DNPEP, SLC75A1, FUT4, EPHX4, LRFN1, CDIPT, ALDH3B1, MAST2, TSPEAR, ANGPTL6, ABCB10, RNASE2, SERPINB1, MCOLN2, P2RX5, FNIP1, NLRP1, GUSB, PSRC1, TREML2,
RNASEH2C, TNK2, KLHL24, SIPA1, ATP11B, PTGER2, SUSD6, ASB2, FADS2, LPCAT4, ANKRA2, ANKRD13B, EEPD1, TRIB2, SNTB1, NDRG2, EMC10, ATRAID, SERINC1, ST13, HOMER3, PCOLCE2, TRIB3, G0S2, ATG7,
GYPC, ABHD17C, TLR2, MNDA, B3GNT5, FXR1, SH3TC1, PLIN2, LPCAT2, HPS4, BMP1, PLAGL1, XYLT1, DNAJC12, ZNF219, KLRF2, CLPB, PLAC8, WNT9A, SH3KBP1, HAL, IL1R1, ZFYVE1, ADA2, ZNF395,
TMEM170B, TOR1AIP2, ECPAS, EMC1, PLEKHM3, AIFM2, DENND5B, HLA-E, CANX, TBC1D17, SLC39A11, NRROS, ZDHHC8, PFKFB3, NCBP2AS2, TIPARP, ATG9B, CXXC1, CD37, DSTYK, GALNT2, VCX3A, BMAL2, MGAM2, FLOT1,
DYNLT5, C1orf198, YLPM1, ETFRF1, PLCG2, FOLR3, RASSF4, TXNRD3, STAT5B, SCCPDH, PKN1, ZMYM4, ACOT1, CD302, RNF41, CLCN2, CCR1, DUSP6, PREX1, CLEC4D, KRT23, PHTF1, CTSG, RFLNB, ACTRT3,
MVB12B, UBE2E1, MYT1, PTPRH, MOAP1, DOK3, INPP4B, LPXN, TMEM87A, LDHD, UHMK1, GPR160, CCDC88B, SERTAD2, TVP23C-CDRT4, PSEN1, ELMO1, GRN, GIPR, CHST12, CTSA, NFAM1, TP53INP2, CIMAP1B, EXOC7,
EIF2AK4, RBFOX2, JMJD4, PPT1, MPP3, ACD, APBB1, ECHDC2, PCNX1, CHST14, SH3BGRL, ELAVL3, TRIM22, SUSD1, HSP90B1, MAFG, IL17RA, STK4, AP2M1, TRHDE, P4HA1, SELENOW, ABRAXAS1, SLITRK5, ST6GAL1,
GLT1D1, TMEM106C, CLIP2, SEMA4A, DDX60L, PRSS21, SLC36A4, SPI1, DENND1A, P2RY2, LAMC1, SLC39A9, NT5C3B, RNASE3, CEACAM6, MICAL1, NIPSNAP1, ZNF70, ADAM10, TMBIM1, TNFRSF1A, SIGLEC12, ZC3HAV1L, NPTN, PTPN22,
ENTREP3, ALDH5A1, PGM1, SPTLC2, IER2, MEGF8, ORAI3, ANKRD13D, SUN2, AMOTL1, BCL2A1, RGS19, ZFP36L2, VIT, OPLAH, ARHGEF3, FZD7, NCKAP1L, TOX4, TSPAN2, SLC7A8, NTPCR, WIPF1, DOCK5, LAPTM5,
CLEC2A, CD81, PLPPR3, IMPDH1, ARHGAP32, CALCOCO1, DRAM1, ANKIB1, CCPG1, ATXN7L3B, MYO18A, TXNRD2, PHC3, PRRT4, PDGFC, SH3BP5L, DLST, HSPB1, LILRA2, GRB2, DEFA4, FIG4, SGPP1, BSPRY, PEX6,
AKAP9, CLK4, TNFAIP2, LRP12, ALOX5AP, FAM107B, SIRPA, GBGT1, ST8SIA4, SERINC3, SERPINI2, GTF3C5, CD74, RPS6KA1, ACVR1B, CLCN7, CDC50A, HGSNAT, IQSEC1, PGGHG, ACSS1, PYGL, RHPN1, ANXA1, NUDT14,
CEBPE, CPT1A, CBX7, ADAM9, ABCD1, CD63, CD59, CD70, SIGLEC14, AGO4, NCF1, SLC22A4, PPP1R3G, ZNF710, FBXO44, COASY, DST, SLC8B1, MINK1, PHGDH, BCHE, ATP8B4, TOR1B, PLCB2, SMYD3,
ARHGAP30, SEPTIN11, LITAF, CAPN2, ARHGAP4, GRINA, MFNG, ADGRA2, RNF145, GANAB, VAT1, NEO1, USP48, PHACTR3, PITX2, PAX8, FGR, IRS2, MAX, HTATIP2, STARD13, GRAMD4, LPAR5, ORM2, SRGAP2,
NLRC5, IRF2BP2, PELI2, SLFN11, IFT56, GSDMD, CENPV, ERN1, BAX, DAPP1, PPP1R2, TM9SF4, PRCP, VASH1, RNF182, ZNF516, COL18A1, AP5B1, FKBP9, EMB, PLD3, BLOC1S4, CAMK1D, CD151, MCOLN3,
SLC36A1, KCTD3, SERPINB8, MOK, SQLE, PPP1R9B, GFM2, APOBR, CD46, DAGLB, HMSD, VPS13B, GRAMD1B, FIBCD1, SLC26A8, PRR16, ZFP14, MYORG, SNAP47, HPSE, TSC22D4, ACAP1, CLIP4, QPCTL, DGKA,
TUBG2, GM2A, ALDH4A1, UXS1, HECA, CLEC9A, HIF1A, MCCC1, GLRB, LPCAT1, TBX3, PDPR, ATP6V1G2, AFF4, NPEPPS, KDM5B, PDGFD, PCMTD1, AUP1, OS9, PADI4, CCNG2, LY9, PNRC1, FXYD1,
FOXK1, INPP4A, SDK2, MGAT4A, BMPR1A, TMBIM6, IL13RA1, ARL8A, VAMP2, PTK2B, SLC40A1, ANKRD33B, MTURN, MYO1F, SLC39A6, TMEM121B, TIFAB, BPNT1, VAT1L, CREG1, PCYT1A, ARLN, MSLN, FAM219B, TBC1D5,
FAM161A, PKM, C16orf54, TMEM167A, ALDH2, PRDX5, BRD3OS, TET2, PRKAR2B, MTMR14, FCHSD2, MAP1LC3A, P2RX1, WIPI2, SIGMAR1, CD99, SLC1A4, MAP4K2, CNRIP1, B3GALNT1, BCAS4, SMAD5, GPCPD1, FBXL5, APLP2,
MBOAT7, OTULINL, ZBTB4, LURAP1L, SLC31A2, TFEC, RBM38, DNAJC5, CDKN2A, FUCA1, FGD4, GLB1, PPP2R5C, CREBRF, TOP3A, CYP51A1, CDCA7L, MTX3, IGSF1, TYROBP, GAA, SLC47A1, MUSK, TMEM71, MRTFB,
MYDGF, VPS37C, PTPRE, B4GALNT3, ZXDB, CORO2A, CCL5, DISC1, FGF13, LMO2, NAPRT, ZBTB22, SLC33A1, PLEK, PDCD4, MXRA7, FAR2, FCER2, TMED4, TSC22D1, LOXHD1, HS3ST3B1, PIK3CG, S1PR4, ZNF646,
NXF3, POMK, GALC, OBSL1, PADI2, GNAI1, RAB7B, EVI2A, EMILIN2, RNASEK, MEGF9, GDF11, PAQR8, HSH2D, TRIM25, PTAFR, RHOU, TSPAN32, LRRC4, SOS2, ATP2B4, SLC6A6, MMP28, GAREM2, PIGB,
SLC16A6, NSD1, PTGS1, THEMIS2, OPRL1, ZNF441, TAPBP, SLC2A5, PLOD3, BCAP31, KCNA3, PTPRJ, BNIP3L, FRY, DLX2, ASPNAT, AZIN2, LIMD2, NUP210, FOXD1, CXCR4, LCP2, HOMER2, SPG7, ETV5,
SLC4A2, SYTL1, CCDC106, FRAT1, SMCR8, PON2, EDEM2, SGSM2, TRPS1, BHLHE22, RHOBTB3, AMPD3, SLC22A16, PTPN6, SLAIN1, SELPLG, SUPT16H, MS4A6A, CES1, TMEM63A, LOC100288966, PDE4B, GOLM1, CCZ1B, KHDRBS2,
DEAF1, KIF20B, PARL, ZDHHC3, IARS2, CTSD, TIMP2, AKR1C2, ELOVL6, MAN2B2, SUMF1, TMEM127, IQGAP2, SREBF2, DPP7, THEM4, MTAP, MIA3, FCGRT, CNIH4, YWHAQ, TASOR, CEBPD, SRI, COL23A1,
GSN, HIPK2, LY6E, DAPK1, PIWIL4, SEPTIN6, XKR8, NOMO1, DSC3, TNFSF13B, PLCL2, SPATA31F1, MOB3C, PSD4, MGST1, CPE, CT45A5, ATG13, LIN7A, CMTM7, SASH1, SRGN, CGNL1, SPNS3, TAC4,
LZTFL1, SESN3, ATPAF1, MSN, NDFIP1, CD55, SYNGR1, GALK2, RALGAPA2, SIRPB1, PGAP1, RNASET2, ARHGAP24, SFTPA2, ZNF512B, DDOST, SOAT1, COLGALT2, SACK1H, MRPS6, KLHL6, TMEM131L, PIGX, TGOLN2, WDR31,
GLIPR2, ABCC1, HCK, DMXL2, CPLANE1, GPR34, ZXDA, ODAD2, ST3GAL6, SEPTIN1, ATP13A3, DAB2, RETREG2, LZTS1, LGALS9, TRPM4, ASB1, AGBL5, NRDC, LRFN4, TMEM59, TRPM2, NUCB1, ZBED11, ARPC5,
CTNNA2, LHFPL2, ITPRIPL2, TXNIP, RETN, NLRP3, EZH1, SLC9B2, SNX9, GALNS, PPDPF, DOCK10, STAT1, PLEKHA6, ZBTB7B, ITPRIPL1, DEMA1, CYTIP, AFDN, ZNF671, DOP1B, AMPD2, TGFB1, B4GALT5

Down-regulated or lower (1094):
AARS1, ABCA2, ABCA7, ABCE1, ABTB3, ACAD8, ACSL1, ACSL3, ACTMAP, ACTR1A, ADAR, ADCY7, ADCY9, ADGRG5, ADGRL1, AEN, AFG1L, AFG3L2, AGAP1, AGPAT5, AHI1, AHRR, AIMP2, AJUBA, ALDH16A1,
ALDH1L2, ALG5, ALKBH7, ANAPC16, ANAPC5, ANAPC7, ANGPTL2, ANKRD44, ANP32B, ANP32E, ANXA2, ANXA7, AP3D1, APBA2, API5, APP, AQR, ARF6, ARHGAP11A, ARHGAP18, ARHGAP19, ARHGAP44, ARHGAP45, ARHGEF18, ARHGEF7,
ARL4C, ARL6IP1, ARL6IP4, ARMC6, ARPC5L, ARRDC4, ARTN, ASAH2B, ASB12, ASF1A, ASF1B, ASNS, ASPM, ASS1, ATAD2B, ATAD3A, ATAD5, ATG4A, ATIC, ATL2, ATP11A, ATP2A2, ATP5F1B, ATP5F1D, ATP5MC1,
ATP9A, AUNIP, AURKAIP1, AURKB, BAHCC1, BAK1, BAZ1A, BCAR1, BCAT1, BCKDHB, BCL2L11, BCL9, BCLAF1, BEX2, BLM, BMP8B, BMS1, BNIP1, BOLA2-SMG1P6, BOLA3, BOP1, BRCA2, BRD2, BRIP1, BRIX1,
BUB1, BUB3, BZW1, C11orf98, C19orf25, C1QBP, C3orf80, C6orf89, CACTIN, CALM2, CAMKK2, CAND1, CAPRIN1, CARM1, CARS1, CASC3, CASP3, CASP7, CBR4, CBX5, CBX8, CCAR2, CCDC124, CCDC169, CCDC34,
CCDC59, CCDC6, CCNA1, CCNA2, CCND2, CCNF, CCT2, CCT3, CCT6A, CCT7, CCT8, CD4, CDC16, CDC20, CDC25C, CDC37, CDC42BPA, CDC42EP3, CDCA2, CDCA5, CDCA8, CDK1, CDK11B, CDK6, CDKAL1,
CDKN2C, CDKN3, CDON, CDT1, CDYL, CEBPZ, CENPE, CENPF, CENPH, CENPN, CEP152, CEP192, CEP70, CERS2, CHAC2, CHAF1A, CHCHD1, CHCHD10, CHCHD7, CHD1L, CHD4, CHD7, CHTOP, CHUK, CILK1,
CIRBP, CISD1, CKAP2, CKAP2L, CKAP5, CLEC16A, CLIC1, CLIC4, CLPP, CLSPN, CLSTN1, CNOT12, CNOT2, CNOT6L, COG6, COMMD3, COMMD3-BMI1, COMMD8, COPE, COQ3, CORO1C, CPAP, CPEB2, CPM, CPSF6,
CPVL, CRY1, CRYBG1, CSE1L, CSPG4, CTCF, CTPS1, CTTNBP2NL, CUTC, CYP2C8, DAPK3, DAZAP1, DCAF11, DCTN4, DCTPP1, DCUN1D2, DCUN1D4, DDIAS, DDIT4, DDX18, DDX24, DDX39A, DDX3Y, DDX49, DDX50,
DDX54, DDX56, DDX59, DEK, DENND10, DERA, DGCR8, DHDDS, DHPS, DHX37, DHX9, DIAPH1, DIAPH3, DIDO1, DIS3, DISP3, DLX5, DMRT2, DNA2, DNAJA3, DNAJB1, DNAJC1, DNAJC10, DNAJC11, DNAJC21,
DNAJC5, DNAJC7, DNAJC9, DNMT1, DNTTIP2, DOCK6, DOHH, DOT1L, DPEP3, DPH2, DPP9, DSCC1, DTL, DTNBP1, DYNC1I1, DYNC2LI1, E2F3, E2F4, EBF3, ECE1, ECSIT, ECT2, EEF1A2, EEF1AKMT2, EGR1,
EHMT2, EI24, EIF1AY, EIF2B1, EIF2B3, EIF2S2, EIF3A, EIF3C, EIF3G, EIF3I, EIF3K, EIF4A1, EIF4A3, EIF4B, EIF4E3, EIF4G2, EIF5, EIF5AL1, EIF5B, ELAC2, ELANE, ELAVL1, ELOC, ELOF1, ELOVL5,
EML4, EPB41L2, EPHB6, EPRS1, EPS15L1, ERAP2, ERCC5, ERCC6L, ESCO2, ESRRA, ESYT2, ETF1, ETS2, EWSR1, EXOSC8, EZH2, EZR, FAM199X, FAM32A, FBF1, FBXL3, FBXO11, FBXO21, FBXO30, FBXO5,
FBXW9, FGFR3, FLAD1, FLT3, FSCN1, FTSJ3, FUBP1, FUS, FZR1, G3BP2, GAB2, GABPB2, GALM, GALNT18, GALP, GARS1, GAS6, GATAD2B, GCDH, GCN1, GEN1, GFM1, GFUS, GHITM, GIGYF2,
GIMAP6, GIPC1, GLTP, GMDS, GNA15, GNB1, GNL2, GOLPH3, GOLT1A, GON4L, GORASP1, GORASP2, GPAM, GPATCH4, GPR27, GPR85, GPT2, GRID1, GRK5, GRWD1, GSTO1, GTF2F1, GTF2H5, GTF3A, GTPBP10,
GTPBP4, GTPBP6, HACL2, HAUS4, HAUS8, HAX1, HDGF, HDGFL2, HENMT1, HES6, HGH1, HIGD1A, HIRIP3, HIVEP2, HJURP, HMGA1, HMGB1, HMMR, HMOX2, HMX2, HNRNPA2B1, HNRNPA3, HNRNPAB, HNRNPC, HNRNPD,
HNRNPDL, HNRNPF, HNRNPM, HNRNPR, HNRNPU, HOXB13, HPRT1, HSD17B10, HSD17B8, HSPA14, HSPH1, HYOU1, ICMT, ID2, IDE, IGF2BP1, IGF2BP2, IL6R, ILF2, ILF3, IMP4, INTS6, IPO4, IPO5, IQGAP3,
IRAK1, IRAK1BP1, IRAK4, IRF2BPL, IRX3, ISL1, ITPR3, JAG1, JARID2, JMJD1C, JPT2, JTB, JUND, KANK2, KBTBD8, KCNAB2, KCTD9, KDM1B, KDM2B, KDM3B, KHDRBS1, KHDRBS3, KIF11, KIF15, KIF18B,
KIF20B, KIF5B, KIFAP3, KIFC1, KLHL21, KMT5A, KNL1, KNSTRN, KNTC1, KPNA2, KPNA3, KPNB1, KRI1, KRT18, KXD1, L3MBTL2, LACC1, LACTB2, LAMP5, LAPTM4B, LAS1L, LDHA, LDLRAP1, LEMD3, LEO1,
LETM2, LIF, LIG4, LIX1L, LLPH, LMNB1, LMNB2, LMO4, LNX2, LONP1, LRPPRC, LRR1, LRRC14, LRRC59, LRRC8C, LSM12, LSM14A, LSM2, LSM4, LSM7, LTV1, LYRM4, MAP3K4, MAP4, MARCHF7,
MARS1, MATK, MBNL1, MCCC2, MCFD2, MCM10, MCM4, MCM5, MCM7, MCMBP, MCOLN1, MCUR1, MED4, MEIS2, MEMO1, METAP2, METRNL, METTL1, METTL13, MFAP4, MIPEP, MKI67, MLC1, MLLT10, MMAA,
MMAB, MMP14, MMS19, MOCS2, MON1A, MPC1, MPO, MPRIP, MPZ, MRPL15, MRPL18, MRPL24, MRPL3, MRPL34, MRPL35, MRPL4, MRPL42, MRPL54, MRPL9, MRPS11, MRPS30, MRPS33, MRPS34, MRTO4, MSL3B,
MSTO1, MTA2, MTFP1, MTFR2, MTHFD1, MTHFD1L, MTMR2, MTMR6, MTMR9, MTOR, MTREX, MTSS2, MYBL2, MYO19, MYO1E, MYO6, MZT1, NAA15, NAA50, NABP2, NACC1, NAP1L4, NASP, NBPF3, NBPF6,
NCAPD2, NCAPD3, NCAPG, NCAPH, NDFIP2, NDRG3, NDUFA12, NDUFS7, NEDD1, NEK1, NEXN, NFIA, NFKBIB, NIBAN2, NIF3L1, NKD2, NLRP2B, NME2, NOC2L, NOC3L, NOC4L, NOL6, NOL8, NOLC1, NOP14,
NOP2, NOP56, NOPCHAP1, NPHP4, NR2C2AP, NREP, NT5DC2, NUDT1, NUDT15, NUDT18, NUDT3, NUDT5, NUF2, NUP205, NUP37, NUP43, NUP50, NUP58, NUP62, NUP93, NXPH4, OAT, OAZ1, ONECUT2, OTUD7B,
OXCT1, PABIR2, PACSIN1, PAK1IP1, PAK4, PANK4, PAQR3, PARG, PARK7, PARP1, PARP2, PAXX, PCDHGA11, PCM1, PCSK7, PCYT2, PDCD11, PDCD5, PDE4A, PDLIM1, PDPK1, PDS5B, PDXDC1, PDZD2, PEA15,
PEBP1, PER3, PFAS, PFDN6, PFKP, PGAM5, PHB2, PHF10, PHGDH, PHRF1, PI4K2A, PIK3AP1, PIK3IP1, PIK3R1, PIMREG, PIP4K2C, PITHD1, PJA2, PKMYT1, PLAG1, PLEKHG4, PLEKHJ1, PLIN3, PLIN4, PLP2,
PLPP5, PLPPR3, PNN, PNO1, PNPT1, POC1A, POLA1, POLA2, POLG2, POLH, POLR2E, POLR2I, POLR3B, POLR3C, POLR3E, POLR3K, POLRMT, POMP, POP5, POU4F1, PPAN-P2RY11, PPFIBP1, PPIH, PPM1G, PPP1CC,
PPP1R26, PPP4R3A, PPRC1, PPTC7, PRADC1, PRC1, PRCC, PRDX3, PRELID3B, PRIM1, PRKD3, PRMT5, PROC, PROX1, PRP4K, PRPF3, PRPF40A, PRPF6, PRPS1L1, PRR11, PRR5, PRRC2A, PRSS12, PRSS57, PRTN3,
PSAT1, PSMA3, PSMA7, PSMD11, PSMD3, PSMD4, PSMD6, PSMD8, PSMD9, PSME3, PSME4, PSMG1, PSPH, PTBP1, PTEN, PTMA, PTP4A2, PTP4A3, PTPN13, PTPN3, PTPRN2, PUF60, PUS1, PWP1, PWP2,
PYCR1, PYCR2, R3HCC1L, R3HDM4, RAB13, RAB33B, RAB34, RAB35, RAB8A, RABGAP1L, RAD21, RADX, RAN, RANBP1, RANBP9, RANGAP1, RAP2A, RASA3, RAVER1, RB1, RBM47, RBM8A, RBMX, RCAN1, RCBTB1,
RCC1, RCC2, RCN3, RECQL, RECQL4, REEP3, REEP5, RER1, REXO5, RFC3, RFC5, RFX1, RFX5, RGS10, RMDN3, RNASEH1, RNASEH2A, RNASEH2B, RNF10, RNF115, RNF34, RNF5, RNF6, RNPS1, RPA3,
RPF1, RPL18A, RPS16, RPS4Y1, RPS6KA2, RPUSD2, RRAD, RRBP1, RRM2, RRP12, RSPRY1, RTCB, RTF2, RTRAF, RUBCNL, RUMY2, RUMY4, RXRA, S1PR5, SAE1, SAFB2, SAMD1, SAMD4A, SAP130, SAP18,
SAP30, SAPCD2, SART3, SATB2, SBNO1, SBNO2, SCAMP3, SCD, SCG5, SCGB1D1, SCLY, SCO2, SCRIB, SCYL2, SDF2L1, SEC13, SEC23B, SEC23IP, SEC24C, SEL1L3, SENP6, SESN2, SETMAR, SF3A2, SF3B2,
SF3B4, SFPQ, SFSWAP, SFXN4, SGO1, SGO2, SGTA, SH2B3, SHANK1, SHCBP1, SHISA2, SHKBP1, SHMT2, SHOC2, SIN3B, SIRT1, SKA2, SKA3, SKAP2, SLC12A7, SLC16A1, SLC16A7, SLC25A15, SLC25A4, SLC25A44,
SLC25A5, SLC2A8, SLC31A1, SLC39A1, SLC39A10, SLC39A7, SLC45A4, SLC52A2, SLC7A1, SLC7A2, SMARCA4, SMC1A, SMC3, SMC4, SMC6, SMG5, SMNDC1, SNAPC5, SND1, SNRPA, SNRPB, SNRPF, SOAT2, SOCS2, SOD2,
SOS1, SOX4, SPAG5, SPC24, SPCS2, SPDL1, SPOUT1, SRBD1, SREBF1, SREK1, SRMS, SRPRB, SRSF1, SRSF10, SRSF2, SRSF3, SRSF6, SRSF7, SSBP4, SSH3, SSRP1, SSU72, STAMBP, STAT5A, STC2,
STK32C, STRBP, STUM, STXBP5, STXBP6, SUB1, SUCLA2, SUPT5H, SYCP2L, SYNCRIP, SYTL3, TACC3, TAF5, TARDBP, TARS1, TAX1BP3, TBC1D7, TBX18, TCF15, TCF19, TCF7L1, TCHP, TCOF1, TCP1, TDRKH,
TEDC2, TEX19, TFB1M, TFDP1, TGFBR3L, THOC3, THOP1, THYN1, TIMELESS, TIMM23, TIMM44, TIMM50, TLE5, TM9SF3, TMBIM4, TMED2, TMEM109, TMEM14B, TMEM161A, TMEM18, TMEM201, TMEM65, TMEM97, TMPO, TNF,
TNFRSF12A, TNPO2, TOMM22, TOP2A, TP73, TPD52, TPM3, TPM4, TPP2, TPX2, TRA2B, TRAFD1, TRAM1, TRIM26, TRIP10, TRMT61A, TRMU, TROAP, TRUB1, TSEN15, TSFM, TSLIG3A, TSPOAP1, TSPYL1, TSR1,
TTC27, TTC32, TTC7A, TTF2, TUBA1B, TUBB, TUBB4B, TUBGCP2, TUBGCP3, TXNDC5, TXNRD1, TYK2, TYMS, U2AF2, UBA2, UBAC2, UBAP2L, UBE2C, UBE2J2, UBE2N, UBE2S, UBN1, UBQLN4, UBTF, UCHL3,
UHRF1, ULBP2, UPF1, URB2, URI1, USF2, USP15, UTP14A, UTP15, UTP20, VANGL1, VARS1, VEGFA, VPS35L, VPS37B, VTA1, VTI1A, WAPL, WBP4, WDR27, WDR35, WDR4, WDR46, WDR62, WDR76,
WNK1, WNT7B, WRAP73, WSB2, WT1, XAB2, XBP1, XPNPEP1, XPOT, XRCC6, YARS1, YIF1B, YIPF4, YJU2, YKT6, ZBTB39, ZCCHC8, ZDHHC21, ZFR, ZNF100, ZNF117, ZNF140, ZNF185, ZNF22, ZNF26,
ZNF266, ZNF322, ZNF334, ZNF358, ZNF485, ZNF511, ZNF521, ZNF556, ZNF569, ZNF584, ZNF598, ZNF706, ZNF708, ZNF717, ZNF783, ZNHIT6, ZRANB2, ZWILCH, ZWINT

Gene list: GSE181003 1 V 0 SELINEXOR HUMAN
Study: GSE181003
